CPC005 PC3 6H-manumycin a-10.0
Homo sapiens, Enrichr library LINCS L1000 Chem Pert

Set type: genes differentially expressed after treatment with a drug or compound
Resource: https://clue.io/

Up-regulated or higher (159):
ABRAXAS2, ADCY2, ADH5, AKAP8L, AKAP9, ALDOB, AMT, AMZ2, ANGEL2, ANKS1B, ANP32A, AP2S1, APOE, APPBP2, ARL4C, ARL4D, ASRGL1, ATP1A1, ATP2C1, ATP5F1D, AVEN, BAP1, BBX, BRCA2, BSPRY,
BTN3A3, C11orf71, C2orf42, CACNA1D, CALM3, CAPN10, CASP6, CCDC59, CCKBR, CCL25, CCR3, CD44, CDH6, CDHR1, CEP104, CILP, CLEC16A, CNGB3, CNTN1, CRTC3, CRY2, CRYGC, CYP3A43, DAP, DBH,
DCAF11, DCTN5, DDX28, DICER1, DNAH9, DOCK9, DSG2, EDA, EDA2R, EML3, ENTREP3, EPOR, ERC2, ERG, ERLIN1, ESR1, FAM234B, FBL, FN1, FNBP1, FOSL2, FOXC2, GK2, GPR107, GRIK1,
GRM1, HEMK1, HFE, HNF4G, HOMER2, HSP90B1, HSPH1, IGHM, IL16, ISOC1, ISYNA1, ITGB3, KIAA0319, KIF5C, LONP2, MELK, MNAT1, MPIG6B, NOP16, NOTCH1, NOX4, NPHP4, NQO2, NR0B2, NREP,
NUSAP1, PAGR1, PHGDH, PKLR, PKP3, PLSCR2, PLVAP, PLXDC1, PLXNA1, PODXL, POLE2, POLG2, POLR2J, POLR3F, PPCDC, PRCP, PRX, PSMD9, PTK2B, REG1CP, RER1, RETREG2, RFPL2, RFX1, RGS5,
RGS9, RIMS2, RITA1, RPA1, RPL18, RREB1, RTCB, SERPINB13, SIKE1, SLC22A1, SLC27A3, SLC29A1, SLC30A10, SLC38A7, SLC3A2, SMC1A, SNAPC3, SNX6, SOD2, SOX11, SPINK2, SPN, SPPL2B, SQLE, SRC,
SRGN, SSTR3, TAF4, TMEM97, TRIM13, UBE3B, UBQLN2, VWA7, ZNF586

Down-regulated or lower (78):
- BMP7 (bone morphogenetic protein 7)
- CHIC2 (cysteine rich hydrophobic domain 2)
- ZSCAN12 (zinc finger and SCAN domain containing 12)
- PSME2 (proteasome activator subunit 2)
- XPNPEP1 (X-prolyl aminopeptidase 1)
- BAHCC1 (BAH domain and coiled-coil containing 1)
- GUCA2B (guanylate cyclase activator 2B)
- ERAP1 (endoplasmic reticulum aminopeptidase 1)
- CHN2 (chimerin 2)
- FDFT1 (farnesyl-diphosphate farnesyltransferase 1)
- GTF2A1 (general transcription factor IIA subunit 1)
- BBS10 (Bardet-Biedl syndrome 10)
- BLMH (bleomycin hydrolase)
- ZPBP (zona pellucida binding protein)
- FERMT2 (FERM domain containing kindlin 2)
- CDC16 (cell division cycle 16)
- ACSBG1 (acyl-CoA synthetase bubblegum family member 1)
- ATF6 (activating transcription factor 6)
- CARMIL1 (capping protein regulator and myosin 1 linker 1)
- ARHGAP25 (Rho GTPase activating protein 25)
- AKR1A1 (aldo-keto reductase family 1 member A1)
- DCAF8 (DDB1 and CUL4 associated factor 8)
- HLA-DMA (major histocompatibility complex, class II, DM alpha)
- RNPS1 (RNA binding protein with serine rich domain 1)
- RPN1 (ribophorin I)
- FTSJ1 (FtsJ RNA 2'-O-methyltransferase 1)
- SH3BP5 (SH3 domain binding protein 5)
- MAPKAPK2 (MAPK activated protein kinase 2)
- BHLHE40 (basic helix-loop-helix family member e40)
- CYP2C9 (cytochrome P450 family 2 subfamily C member 9)
- FGF18 (fibroblast growth factor 18)
- ZSCAN16 (zinc finger and SCAN domain containing 16)
- AFM (afamin)
- ARID5B (AT-rich interaction domain 5B)
- BAD (BCL2 associated agonist of cell death)
- CDKL5 (cyclin dependent kinase like 5)
- EIF4G1 (eukaryotic translation initiation factor 4 gamma 1)
- NUP133 (nucleoporin 133)
- CSPG4 (chondroitin sulfate proteoglycan 4)
- BCAR3 (BCAR3 adaptor protein, NSP family member)
- BBIP1 (BBSome interacting protein 1)
- DAXX (death domain associated protein)
- STAT5B (signal transducer and activator of transcription 5B)
- DEGS1 (delta 4-desaturase, sphingolipid 1)
- MFSD1 (major facilitator superfamily domain containing 1)
- COL5A1 (collagen type V alpha 1 chain)
- EYA2 (EYA transcriptional coactivator and phosphatase 2)
- GPAA1 (glycosylphosphatidylinositol anchor attachment 1)
- ZZEF1 (zinc finger ZZ-type and EF-hand domain containing 1)
- COPB2 (coat protein complex I subunit beta 2)
- MOG (myelin oligodendrocyte glycoprotein)
- AMACR (alpha-methylacyl-CoA racemase)
- ASB1 (ankyrin repeat and SOCS box containing 1)
- MAMLD1 (mastermind like domain containing 1)
- DDX3X (DEAD-box helicase 3 X-linked)
- ATP2B1 (ATPase plasma membrane Ca2+ transporting 1)
- CDKN2D (cyclin dependent kinase inhibitor 2D)
- CCDC40 (coiled-coil domain 40 molecular ruler complex subunit)
- H2AC8 (H2A clustered histone 8)
- NRCAM (neuronal cell adhesion molecule)
- KIF14 (kinesin family member 14)
- LINC01565 (long independently transcribed non-coding RNA 1565)
- ZYX (zyxin)
- AHR (aryl hydrocarbon receptor)
- RUVBL1 (RuvB like AAA ATPase 1)
- HROB (homologous recombination factor with OB-fold)
- RAB3GAP2 (RAB3 GTPase activating non-catalytic protein subunit 2)
- CTSE (cathepsin E)
- LSR (lipolysis stimulated lipoprotein receptor)
- BEND5 (BEN domain containing 5)
- OXCT1 (3-oxoacid CoA-transferase 1)
- RAC2 (Rac family small GTPase 2)
- CNOT7 (CCR4-NOT transcription complex subunit 7)
- HNRNPC (heterogeneous nuclear ribonucleoprotein C)
- CD47 (CD47 molecule)
- JMJD6 (jumonji domain containing 6, arginine demethylase and lysine hydroxylase)
- CYP3A43 (cytochrome P450 family 3 subfamily A member 43)
- ASAP3 (ArfGAP with SH3 domain, ankyrin repeat and PH domain 3)
